antazoline-1556
Homo sapiens, Harmonizome dataset CMAP Signatures of Differentially Expressed Genes for Small Molecules

Set type: small molecule perturbation
Association: gene-small molecule associations by differential expression of gene following small molecule perturbation
Measurement: gene expression by microarray

Increased expression (99):
AAAS, ABL2, ACAN, ACVR2A, AP1B1, AXIN1, BCKDHB, CADM3, CAMK1G, CANT1, CBX4, CEACAM3, CEACAM5, CENPI, CHKA, CLDN10, COL5A3, COL8A2, CTBP2, CUL5, DDAH2, DLX2, DOK5, DUS2, DUS4L,
DUSP2, ELMO2, EPHX1, ETV1, FBXW4, FOLR1, G3BP1, GMEB1, GPSM3, HDAC7, HFE, HLA-DQB1, IGSF6, IL1RAP, ITGAM, KCNJ5, KDM5A, LINC00339, LMF2, LOC202181, LUZP1, MAN1B1, METTL13, METTL5, MLC1,
MPI, MRPL12, MUC5AC, MYL10, NADK, NDRG2, NELL2, ORC4, PAK1IP1, PCIF1, PDE3B, PIK3C2B, PKD1, PNPLA4, POM121L2, PPP1R10, PPP2R5C, PRKAG2, RANBP1, RFK, RHPN1-AS1, RPS4Y1, SEC23IP, SFSWAP, SIDT2,
SLC16A7, SLC35E3, SLC39A1, SLC4A7, SLC6A12, SLC8B1, SLCO2A1, SMPD1, SOAT1, SOD2, SORBS3, SOS1, SPN, SSH3, STK25, TCL1A, THTPA, USP20, VPS37A, WAS, WDR44, WWP2, ZNF154, ZSWIM8

Decreased expression (99):
- KIFC1 (kinesin family member C1)
- TMEM267 (transmembrane protein 267)
- SATB1 (SATB homeobox 1)
- WDR82 (WD repeat domain 82)
- LSP1 (lymphocyte specific protein 1)
- WDR41 (WD repeat domain 41)
- PHLPP1 (PH domain and leucine rich repeat protein phosphatase 1)
- ZNF767P (zinc finger family member 767, pseudogene)
- LRRC37A2 (leucine rich repeat containing 37 member A2)
- TIMM10B (translocase of inner mitochondrial membrane 10B)
- CEP85 (centrosomal protein 85)
- IFITM3 (interferon induced transmembrane protein 3)
- RIN1 (Ras and Rab interactor 1)
- HRAS (HRas proto-oncogene, GTPase)
- WRN (WRN RecQ like helicase)
- PRELID3B (PRELI domain containing 3B)
- SLN (sarcolipin)
- PTPRCAP (protein tyrosine phosphatase receptor type C associated protein)
- AP5S1 (adaptor related protein complex 5 subunit sigma 1)
- KCTD9 (potassium channel tetramerization domain containing 9)
- TMEM38B (transmembrane protein 38B)
- DCLRE1A (DNA cross-link repair 1A)
- TMED1 (transmembrane p24 trafficking protein 1)
- UGGT1 (UDP-glucose glycoprotein glucosyltransferase 1)
- COQ4 (coenzyme Q4)
- MCRS1 (microspherule protein 1)
- POGLUT1 (protein O-glucosyltransferase 1)
- CMTR1 (cap methyltransferase 1)
- XRCC2 (X-ray repair cross complementing 2)
- ASCC1 (activating signal cointegrator 1 complex subunit 1)
- SETD1B (SET domain containing 1B, histone lysine methyltransferase)
- ABCF3 (ATP binding cassette subfamily F member 3)
- GUSBP3 (GUSB pseudogene 3)
- MBOAT2 (membrane bound glycerophospholipid O-acyltransferase 2)
- SLPI (secretory leukocyte peptidase inhibitor)
- CRYBB2P1 (crystallin beta B2 pseudogene 1)
- ANXA3 (annexin A3)
- POM121 (POM121 transmembrane nucleoporin)
- TFPT (TCF3 fusion partner)
- CCNL2 (cyclin L2)
- MAPKAPK5 (MAPK activated protein kinase 5)
- GSTA4 (glutathione S-transferase alpha 4)
- CYB5R1 (cytochrome b5 reductase 1)
- YIPF5 (Yip1 domain family member 5)
- PIK3CA (phosphatidylinositol-4,5-bisphosphate 3-kinase catalytic subunit alpha)
- TOPORS (TOP1 binding arginine/serine rich protein, E3 ubiquitin ligase)
- PNRC1 (proline rich nuclear receptor coactivator 1)
- SLC7A5 (solute carrier family 7 member 5)
- KATNBL1 (katanin regulatory subunit B1 like 1)
- LPAR6 (lysophosphatidic acid receptor 6)
- PHLDA2 (pleckstrin homology like domain family A member 2)
- RAB5B (RAB5B, member RAS oncogene family)
- HOXB5 (homeobox B5)
- KIAA0894
- FBRS (fibrosin)
- PRRC1 (proline rich coiled-coil 1)
- SCML1 (Scm polycomb group protein like 1)
- CZIB (CXXC motif containing zinc binding protein)
- RNF220 (ring finger protein 220)
- PEX26 (peroxisomal biogenesis factor 26)
- NSD1 (nuclear receptor binding SET domain protein 1)
- ZNRD2 (zinc ribbon domain containing 2)
- LRP5L (LDL receptor related protein 5 like (pseudogene))
- DGLUCY (D-glutamate cyclase)
- AP1G2 (adaptor related protein complex 1 subunit gamma 2)
- ZNF184 (zinc finger protein 184)
- CAPG (capping actin protein, gelsolin like)
- TNKS2 (tankyrase 2)
- SPIN1 (spindlin 1)
- CCDC88C (coiled-coil and HOOK domain protein 88C)
- NDST2 (N-deacetylase and N-sulfotransferase 2)
- RGP1 (RGP1 partner of RAB6A GEF complex)
- NUBP2 (NUBP iron-sulfur cluster assembly factor 2, cytosolic)
- OGFRL1 (opioid growth factor receptor like 1)
- PADI1 (peptidyl arginine deiminase 1)
- CLPB (ClpB family mitochondrial disaggregase)
- AATF (apoptosis antagonizing transcription factor)
- CD300C (CD300c molecule)
- ORC2 (origin recognition complex subunit 2)
- MRM3 (mitochondrial rRNA methyltransferase 3)
- BAHCC1 (BAH domain and coiled-coil containing 1)
- PODNL1 (podocan like 1)
- IGFLR1 (IGF like family receptor 1)
- SLCO4A1 (solute carrier organic anion transporter family member 4A1)
- RRN3 (RNA polymerase I transcription factor RRN3)
- MAGOHB (mago homolog B, exon junction complex subunit)
- SLC9A1 (solute carrier family 9 member A1)
- ZNF426 (zinc finger protein 426)
- LAX1 (lymphocyte transmembrane adaptor 1)
- CCZ1B (CCZ1B vacuolar protein trafficking and biogenesis associated)
- CDCA8 (cell division cycle associated 8)
- UNG (uracil DNA glycosylase)
- RAB8B (RAB8B, member RAS oncogene family)
- MCCC1 (methylcrotonyl-CoA carboxylase subunit 1)
- ALPK1 (alpha kinase 1)
- RUNX1-IT1 (RUNX1 intronic transcript 1)
- STRA13
- FAAP24 (FA core complex associated protein 24)
- RPL23AP32 (ribosomal protein L23a pseudogene 32)
